# NMP JJN3 4hr-10nM GSE56623

Organism: Homo sapiens
Source: Enrichr library RNA-Seq Disease Gene and Drug Signatures from GEO
Set type: genes differentially expressed between conditions of a GEO RNA-seq study
Resource: http://www.ncbi.nlm.nih.gov/geo/

Up-regulated or higher (498):
HMMR, EEIG1, SPTLC1, DNAJC3, CCNE2, IPO13, MAP1LC3B, HSPA13, RPL41, H3C14, YOD1, TMBIM6, PMAIP1, ANKHD1-EIF4EBP3, ZCCHC14, RANBP10, NIPBL, SIRT1, KIF2C, MTRNR2L1, SMAD4, UBC, WSB1, GLCE, DNAJB4,
TUBA1A, TNFRSF10D, CDK2AP2, TTBK2, SLBP, OAT, NPLOC4, CCDC127, DGCR2, DNAJC9, SNIP1, KLHL24, FAM111B, RP11-466H18, HMGCL, FAM53C, E2F1, CGGBP1, CDCA2, IER5, HLA-E, RPS15A, TRIM23, NUF2, H4C9,
GPATCH2L, ARL5B, DHX8, CNOT3, PCIF1, ALKBH5, H2BC21, CEMIP2, PAIP2, TXNIP, PNPLA8, SLC25A44, TAF9, FXR1, CDC6, CENPQ, RC3H1, ARHGEF18, MAP3K3, H2BC12, ADIPOR1, RC3H2, IL10RA, NCAPG, PI4K2A,
USP37, PSAP, ELAC1, CKAP2, NCOA5, RBBP6, TMEM128, ZSWIM6, PLCD3, SRGAP2, EIF4EBP2, EIF4G2, RP1-34B20, H2BC11, GLS, CDK1, WBP2, POC5, RSRC2, MT-CYB, MAML1, MT-CO3, RABGGTB, DCAF8, TRA2A,
SMC4, STX5, HMGXB4, CDC5L, MT-ND3, RABGAP1, SRP14, RIMOC1, IGKV3D-15, H1-2, NPTXR, CALR, TLN1, MKRN1, CYTH2, VCPIP1, MXD1, UBFD1, BAIAP2, CCNG2, NUFIP2, SERTAD1, NSF, CTR9, ZC3H13,
MIDN, OGDH, RPS27, WDR47, H2AC6, NEK9, EP300, ZER1, ZFP36, TUBB4B, RPS11, HERPUD1, RPS18, MT-CO2, PCF11, KLHL15, FAM107B, HEXIM1, RICTOR, UNKL, KLHL28, C8orf76, MSMO1, MT-ND2, PEX19,
H4C15, VCP, ZNF28, SLC9A1, SLU7, CDKN1A, H3C15, B2M, AFF4, RANBP9, TNRC6B, PPP1R10, H4C14, BCL2L11, IP6K1, EPG5, RPS6, SRGAP2C, DNAJB6, MADD, RPL39, SKP1, HMGCR, H2AC19, HUWE1,
GADD45B, FBXO33, DEPDC1, ZFR, TMEM59, CASP8AP2, E2F7, RPS3A, UHRF1, CLK2, HSP90B1, AMACR, MTRNR2L8, UBALD2, TSC1, KRCC1, VPS39, UBB, HERC1, KAT6A, H1-10, RPS24, CHTF8, CENPN, H2AZ1,
GPSM2, SPDL1, HSP90AA1, PLEKHO2, TK1, ASNS, GNAI2, ZKSCAN2, RSRP1, SNX5, ZNF687, SLC38A2, GOLPH3L, PRKACA, SYNM, ZKSCAN1, KDM3A, CDAN1, MT-ATP8, ZNF24, RRAD, CHTOP, RRM2, EFNB2, AGGF1,
KIF5B, SPAG9, MT-ND4, GLYR1, RGS2, INIP, ATF4, UBE2S, ID3, SRGAP2B, GBF1, LRRC8A, ATG13, NCKIPSD, ADIPOR2, PNPLA2, GTF2B, FAM222A, ASF1B, BRD8, DCP2, H2AX, SNX1, ALAS1, NBR1,
RPLP0, RYBP, PCMTD1, CENPL, ACO2, ORC1, SUFU, CPT2, HDAC5, MIA3, BRD2, JUND, SP3, H3-3A, ESCO2, TPR, PDPR, ARL6IP1, MT-ND1, HP1BP3, PPP1R15A, TICRR, COPB1, KIF20A, SDF2,
SP4, RTN3, CHD2, TAF12, DEDD2, MEPCE, CCDC117, STMN1, CLCN3, MTRNR2L12, MIS12, CALM1, CEP164, MED13, SLC39A9, TRIM28, RAB11FIP1, TUFT1, HYOU1, RNF19B, THRAP3, MFAP1, DYNLL2, PABPC1, TAB2,
LRIF1, HLA-DRA, EPC1, RPL26, TRAF7, MKNK2, SMIM14, HIPK1, FTL, CBX4, RPL9P8, RAD21, CIRBP, STK35, CLK1, APLP2, WNK1, MTHFD2, GOT1, ASH2L, FAF2, HS6ST1, H3-3B, DCXR, FBXO8,
SREK1, NUSAP1, SCAMP2, DYNC1H1, EEF1A1P5, SMG8, GBA2, LUZP1, USP38, CDKN1C, MT-ND5, PPP1R15B, UBR4, LIN52, MASTL, IP6K2, GSKIP, STIL, PNRC1, PTBP1, PKD1, SKI, HAPSTR1, ZC3HAV1, TXNDC12,
POLR2A, C6orf89, NEU1, BOD1L1, RAB5B, CTDSPL2, C6orf62, UBE4A, CEP350, MT-ATP6, DTL, PLEKHM3, RPS27A, HSPA5, CHCHD7, MT-ND6, CCNT1, IDI1, RBM5, H2BC12L, CDC25C, KIAA0319L, OSER1, SPTAN1, NRBP1,
HMGB2, RPN2, CBX5, TOB1, DCAF10, RETREG3, TRA2B, SPAG5, ATG2A, DNAJB1, IDH1, KDM5A, NPC1, PTPRA, CNNM4, SRSF5, CSRNP2, RPRD2, SQSTM1, UNC5C, MT-CO1, STK40, EIF1, KCTD13, EEF1A1,
CDCA8, MEGF9, B3GNT2, FAM234A, MARF1, RNF168, PSKH1, ULK1, LRRC57, H2BC5, NFYA, NDC80, NRARP, CLSPN, RPL13A, ATF7IP, RIT1, DNMT1, MKI67, RPL12, ITPR1, TONSL, PLK4, KLHL7, COQ10B,
ANKRD50, KDM4A, MCL1, SESN2, DAG1, HTT, TNKS, PCNA, GLG1, MOB1A, PPM1D, TOP2A, UQCRB, ARL6IP6, DCP1A, TPT1, UBXN7, SDCBP, COX7B, IGKC, BTG1, MTATP6P1, IQGAP1, HERPUD2, GMNN,
KIAA0232, IGLC2, TMA7, PPIA, HSPH1, SERINC1, FEM1C, CPNE1, SESN3, NXF1, HSPA1B, FGFR1, UBE3B, MYL6, CALN1, CKS2, ORC6, TUBB3, RP11-572P18, LGMN, HIRIP3, ATAD2, INSIG1, HBP1, TM2D2,
WIPF2, CHAC1, BPTF, COXFA4, MTRNR2L6, MANF, RPS12, RBM15, MT-ND4L, ARK2N, ANLN, CKAP2L, DYNLL1, MORC3, FBXL3, SHCBP1, KHDC4, TTK, ARRDC3, RETSAT, PNRC2, RPS20, FBXO5

Down-regulated or lower (496):
TFRC FBL GSPT1 FKBP4 SEC61A1 G3BP2 PIM2 LMNB1 SLC7A5 RCSD1 PPRC1 PTDSS1 ANKRD12 NDUFV2 IFRD2 STAT1 HNRNPD HNRNPA3 POLR3H HNRNPK PRMT1 GNL3 SLC1A5 SUMO2 CSDE1
HNRNPAB EXOSC4 TRIM47 SERBP1 DCAF13 DDB1 ARHGAP30 CBX6 ZFP36L2 UTP3 MAN1A1 CFAP97 XBP1 HNRNPH1 DCTPP1 LDHA ADRM1 TWNK AK2 CLIC1 YWHAG SLC35F2 TUBA1C RPLP1 NFE2L3
DKC1 RBMX ZNF706 PCBP1 BMP6 HLA-DRB1 ACLY CLUH HGF SLC1A4 HNRNPA1 BRIX1 GNL2 DDX18 ALDOA NUP153 EIF3A EIF4E PSME3 SET CCT5 TOMM40 RAN ANP32A TTLL12
SSR3 MIF LRRC59 CYTIP RPL7 TSR1 CAPRIN1 RPS19 XRCC5 LY6E RPL7L1 IRAK1 GEMIN4 MCM3 DAZAP1 PFKP TSLIG3A EIF3B XPOT EIF4G1 CLINT1 BZW2 CYRIB UBAP2L NOTCH2
KARS1 RGS16 RSL1D1 NUDT21 PPAN VOPP1 KHSRP SLC25A32 CSNK2A1 USP22 TCF3 ATP13A3 MGAT5 POLR1B JADE2 NOP56 ITM2C TXNDC5 NIP7 ATP8B2 CENPB HNRNPM RPL4 GRSF1 PBXIP1
PGK1 RANGAP1 HNRNPF EEF2 HMGA1 U2SURP EWSR1 MCM2 EIF5 ELAC2 TPM4 HM13 EI24 CCDC86 RPS28 SLC38A5 SRSF2 WDR3 MYB TARS1 SCD EIF4B BTF3 SLC39A8 LDHB
MBNL1 MYBBP1A RPL19 TRAM2 CCR1 UTP6 CCT3 SRPK1 ALYREF RPL36 ENC1 FABP5 RPLP2 TNFRSF1B MFNG SLC35A4 PA2G4 TNFRSF17 SYNCRIP TMEM97 GPRIN3 ABCE1 XPO1 CDK6 SLC7A6
MRPL12 SELENOI SELENOT F2R FOXK2 XRCC6 RPL18A CSNK2B RPL18 MCM7 RPL13 GNAS TOR3A MYBL2 WNT5B TYMS FUS RPN1 SETD7 NUCLEOLIN TUBB COLGALT1 SLC7A1 RBM12 HNRNPU
SNRPB DDX24 PHB1 VARS1 WDR6 BIRC3 NOC2L BHLHE22 PAICS PLK1 MSN NAA15 PTGES3 ARPC2 ZBTB38 BMI1 PTMA GRK6 HSPD1 MAF CANX PES1 SEH1L UBTF POLR2E
HNRNPC CLTC MAPK6 LMNB2 ABCF2 SLC16A1 STT3A UBA2 SF3A2 PFN1 EIF4H PTGR3 TBL1XR1 RPL23A CORO1A ST3GAL1 IKZF3 CERS2 XPO5 POGK IL6ST USP7 COA7 MIEF1 IRF4
LARS1 GLUL C1QBP PDCD11 NPM1 CTSC ORAI2 SCARB1 CHSY1 PKM EEF1G RRP1B HNRNPL LPXN MTREX IGHG1 CD74 GRWD1 ELL2 ANKRD17 SRSF7 GEMIN5 WDR43 SF3B1 CD320
MLLT6 ANP32E GOLPH3 NUP62 SLC38A1 NUP155 FAS MRPL36 MACC1 KLF13 TCP1 TRIB1 RPS23 DDX21 MAZ C8orf33 TATDN2 SLC29A1 CCT2 NOP16 FLI1 PGAM1 NME1 APH1A HLA-A
SFPQ DDX17 CDV3 EIF4A1 GJA1 MDH2 RPL28 ENO1 PRELID1 HCFC1 TMEM123 MRPS30 SPTBN1 FASN ARHGAP11A SMG7 SF3B3 ANKRD27 SUB1 AEN TARDBP ARHGEF12 FUBP1 PRDX1 FMNL1
PRDM1 EXOC3 POM121 ISG20L2 CACYBP EID1 MTA2 TENT5C HMGB1 CSE1L ETF1 UNC13C EIF3C NSUN2 ITGB8 ILF2 TUBA4A JCHAIN GTF2I VDAC1 SMG5 MATR3 NDC1 HNRNPA2B1 CHRNA5
UAP1 STT3B SF1 PTP4A1 REPIN1 HPDL RCC1 UBE2J1 HK2 YWHAZ ADAR HNRNPR RRS1 NOLC1 HSPA9 PUF60 RUNX3 SON TKT CHCHD2 POU2AF3 EIF1AX RNF213 TNFAIP3 RACK1
BOP1 TRIP13 YWHAE SLC39A6 GTPBP4 PNP CNBP NUDC CHD4 CDK4 CYC1 PRMT5 YBX1 MAT2A KLHL21 ACTG1 PPIF NAT10 CBX3 RASSF5 MRPL3 HSP90AB1 HDGF SRSF1 XPO6
TRAM1 DDX3X RPL30 SPCS3 RRP1 ODC1 UCK2 LARP1 DDX39A EIF5A ACTR3 ATP1A1 NDRG1 PARP1 SLC3A2 ARHGDIA TOMM20 KPNB1 CUL1 SRM MCM4 TAGLN2 DHX15 RNPS1 HYCC1
ST14 TRAP1 U2AF2 MGAT1 UBR5 CYCS MAPRE1 NOL11 POU2AF1 SRSF3 RPL29 RARA LBR MYH9 NLE1 DDX5 MRPL4 TPD52 RCC2 HSPA4 SNU13 IPO5 BUB3 YWHAQ TXNRD1
SRRM2 CHD7 ANXA6 MRTO4 MTDH VIM BLMH TNS3 SMARCA4 TUFM TMEM64 CCT6A RPS16 EDEM3 EIF3E SYNGR2 DHX33 ATP5F1A ATIC USP36 CLPTM1L NOB1 AHNAK IL32 UTP4
PALM2AKAP2 GPI CNDP2 NRAS TPI1 HNRNPDL WDR36 LPIN1 UCHL5 NAA50 SLA NME2 GOT2 PPAT RPL8 ACTB CCND2 FARSA RPL14 THAP11 TUBA1B

Study: GSE56623
